Set: CPC018 SKB 24H-lasalocid sodium salt-10.0
Species: Homo sapiens
Database: Enrichr library LINCS L1000 Chem Pert
Set type: genes differentially expressed after treatment with a drug or compound
Resource: https://clue.io/

Up-regulated or higher (45):
RRP1B, COL1A1, TRAPPC3, FMNL1, CCP110, FCGR2C, LHCGR, BRD3OS, CCL25, NOTCH1, TLE6, ABCA1, ADAMTS8, DTL, IFNAR1, BICD2, GNL3L, TAF6, ANAPC5, GAPDH, XK, IL17RC, MVB12B, REEP5, ALDH18A1,
HTR5A, WASHC4, NAXD, TXNRD1, XPNPEP2, CLDN18, FAM131B, GMNN, MARS1, CAPN6, ABAT, CBFA2T2, NPAS2, HUS1, GRIN1, DLGAP4, ATXN10, TM4SF1, ATN1, GYS1

Down-regulated or lower (99):
ABHD2, ACYP2, ADAM17, ADO, AGRN, AK2, AKT1, ALOX5AP, AMPD1, AMPD2, APEH, APRT, ASAP3, ASMT, ATG12, ATG3, ATG4A, ATP5MJ, AURKA, BCLAF1, BRD4, C11orf71, CACNA1I, CACNB1, CAPN10,
CASP1, CCDC25, CCDC81, CCL19, CD7, CDC14B, CDH6, CDKN2D, CHD8, CHIC2, CHPF2, CLN5, CLSTN1, CNOT8, COPZ2, CRYZ, CYP2A7P1, DNAJC22, EEF1D, EFCAB11, EPAS1, EPS8L2, FXR1, GGA1, H3C11,
HADHA, HCG4B, HDGFL3, HEMK1, HLA-DMA, IDH3A, IFT122, IGFBP1, IKBKB, ISG20, LBR, LILRB2, LINC01565, LST1, MAP9, MAPKAPK5, MLL4, MUC1, NCKAP1, NFATC4, NOAZFP, NPBWR2, NPHS1, NPHS2, NRSN2,
NRTN, NTRK2, NUCB2, NUP133, NUP98, ODAD2, P2RY14, P2RY2, PMP22, PNLIPRP2, POP4, PPP1R3A, RARB, RBCK1, REX1BD, TCERG1, TCF3, TESK1, ZMYM2, ZNF783, ZNF79, ZNHIT2, ZNHIT3, ZNHIT6
